# LJP006 LNCAP 24H-QL-XII-47-0.37

Organism: Homo sapiens
Source: Enrichr library LINCS L1000 Chem Pert
Set type: genes differentially expressed after treatment with a drug or compound
Resource: https://clue.io/

Up-regulated or higher (122):
ABCC3 ABHD4 ADO AKR1C1 AKR1C2 AKR1C3 ANXA1 ANXA2 AOPEP AP1S2 BAMBI BPTF CD24 CD99 CDKN1A CELF2 CGRRF1 COL14A1 COL15A1 COL5A1 COMP COXFA4L2 CSGALNACT1 CXCL12 DDB2
DST DUSP1 EFEMP1 EIF5 FNDC3B FTH1 GADD45A GATA6 GJA1 GLUL GTPBP8 H2BC21 H2BC5 H3-3B HERC6 HMOX1 HSPB8 ID1 ID2 ID3 ID4 IFI16 IFI27 IFITM1 IGFBP2
IGFBP3 IQGAP1 KIF2C KLF4 KRT6A KRT7 LGALS3 LIMA1 LMCD1 LUC7L3 LXN ME1 MFAP5 MID1 MIR22HG MLLT11 MXRA5 NCAM1 NCF2 NR3C1 NRP1 P4HA2 PAK1 PAWR PBX1
PCSK5 PDGFC PDGFD PDLIM5 PECAM1 PFDN4 PLAGL1 PLS3 PPIC PPIE PTN PXDN RAB9A RBM34 RHOC RIOK3 RIT1 RPS27L SAMD4A SEMA3C SERPINH1 SH3GLB1 SLC30A1 SOX4 SPAG16
SPON1 SQSTM1 STK38L SULF1 TAX1BP3 TENT5A TFE3 TGFBI TIPARP TLE1 TMEM45A TNFRSF10B TNFRSF12A TP53I3 TPM1 TXNRD1 UGDH USP47 VCAN ZEB1 ZMAT3 ZYX

Down-regulated or lower (115):
- ACOT7 (acyl-CoA thioesterase 7)
- ACP3 (acid phosphatase 3)
- ADD3 (adducin 3)
- ADH1B (alcohol dehydrogenase 1B (class I), beta polypeptide)
- ANO1 (anoctamin 1)
- APOBEC3B (apolipoprotein B mRNA editing enzyme catalytic subunit 3B)
- APOD (apolipoprotein D)
- ARL6IP1 (ARL6 interacting reticulophagy regulator 1)
- ASF1B (anti-silencing function 1B histone chaperone)
- ASPM (assembly factor for spindle microtubules)
- ATAD2 (ATPase family AAA domain containing 2)
- ATP6V0E2 (ATPase H+ transporting V0 subunit e2)
- BCL2A1 (BCL2 related protein A1)
- BDH1 (3-hydroxybutyrate dehydrogenase 1)
- BIRC5 (baculoviral IAP repeat containing 5)
- CBS (cystathionine beta-synthase)
- CCNA2 (cyclin A2)
- CCNE2 (cyclin E2)
- CDC25A (cell division cycle 25A)
- CDC6 (cell division cycle 6)
- CDK2 (cyclin dependent kinase 2)
- CEACAM1 (CEA cell adhesion molecule 1)
- CENPF (centromere protein F)
- CENPU (centromere protein U)
- CEP55 (centrosomal protein 55)
- CHAC1 (ChaC glutathione specific gamma-glutamylcyclotransferase 1)
- CHEK2 (checkpoint kinase 2)
- CHIT1 (chitinase 1)
- CNPY3 (canopy FGF signaling regulator 3)
- CXCL13 (C-X-C motif chemokine ligand 13)
- CXCL9 (C-X-C motif chemokine ligand 9)
- DDC (dopa decarboxylase)
- DLEU1 (deleted in lymphocytic leukemia 1)
- DPYSL2 (dihydropyrimidinase like 2)
- DTL (denticleless E3 ubiquitin protein ligase adapter)
- DUT (deoxyuridine triphosphatase)
- EBP (EBP cholestenol delta-isomerase)
- EIF4EBP1 (eukaryotic translation initiation factor 4E binding protein 1)
- EMP2 (epithelial membrane protein 2)
- EZH2 (enhancer of zeste 2 polycomb repressive complex 2 subunit)
- FABP4 (fatty acid binding protein 4)
- FANCI (FA complementation group I)
- FASN (fatty acid synthase)
- FEN1 (flap structure-specific endonuclease 1)
- FN1 (fibronectin 1)
- FOLH1 (folate hydrolase 1)
- GABRP (gamma-aminobutyric acid type A receptor subunit pi)
- GINS1 (GINS complex subunit 1)
- GINS2 (GINS complex subunit 2)
- GMNN (geminin DNA replication inhibitor)
- GPM6B (glycoprotein M6B)
- HELLS (helicase, lymphoid specific)
- HMGB2 (high mobility group box 2)
- IDI1 (isopentenyl-diphosphate delta isomerase 1)
- IGF1R (insulin like growth factor 1 receptor)
- INSIG1 (insulin induced gene 1)
- KIF11 (kinesin family member 11)
- KIF20A (kinesin family member 20A)
- LMNB1 (lamin B1)
- LSM4 (LSM4 homolog, U6 small nuclear RNA and mRNA degradation associated)
- LTF (lactotransferrin)
- MAD2L1 (mitotic arrest deficient 2 like 1)
- MAOA (monoamine oxidase A)
- MBP (myelin basic protein)
- MCM10 (minichromosome maintenance 10 replication initiation factor)
- MCM2 (minichromosome maintenance complex component 2)
- MCM3 (minichromosome maintenance complex component 3)
- MCM4 (minichromosome maintenance complex component 4)
- MCM5 (minichromosome maintenance complex component 5)
- MCM6 (minichromosome maintenance complex component 6)
- MCM7 (minichromosome maintenance complex component 7)
- MKI67 (marker of proliferation Ki-67)
- MME (membrane metalloendopeptidase)
- MMP9 (matrix metallopeptidase 9)
- MPHOSPH8 (M-phase phosphoprotein 8)
- MSH2 (mutS homolog 2)
- MTHFD2 (methylenetetrahydrofolate dehydrogenase (NADP+ dependent) 2, methenyltetrahydrofolate cyclohydrolase)
- MYC (MYC proto-oncogene, bHLH transcription factor)
- NCAPD3 (non-SMC condensin II complex subunit D3)
- NDC80 (NDC80 kinetochore complex component)
- NT5DC2 (5'-nucleotidase domain containing 2)
- NUSAP1 (nucleolar and spindle associated protein 1)
- PCK2 (phosphoenolpyruvate carboxykinase 2, mitochondrial)
- PCLAF (PCNA clamp associated factor)
- PCNA (proliferating cell nuclear antigen)
- PEBP1 (phosphatidylethanolamine binding protein 1)
- PEG10 (paternally expressed 10)
- PHGDH (phosphoglycerate dehydrogenase)
- PLK1 (polo like kinase 1)
- PSAT1 (phosphoserine aminotransferase 1)
- PSPH (phosphoserine phosphatase)
- PTGDS (prostaglandin D2 synthase)
- PTX3 (pentraxin 3)
- PYCR1 (pyrroline-5-carboxylate reductase 1)
- RFC3 (replication factor C subunit 3)
- RFC4 (replication factor C subunit 4)
- RGS1 (regulator of G protein signaling 1)
- RRM2 (ribonucleotide reductase regulatory subunit M2)
- S100P (S100 calcium binding protein P)
- SCD (stearoyl-CoA desaturase)
- SERPINA3 (serpin family A member 3)
- SLC1A5 (solute carrier family 1 member 5)
- SLC39A4 (solute carrier family 39 member 4)
- SLC7A1 (solute carrier family 7 member 1)
- SORD (sorbitol dehydrogenase)
- SPP1 (secreted phosphoprotein 1)
- SQLE (squalene epoxidase)
- TFRC (transferrin receptor)
- TIMELESS (timeless circadian regulator)
- TMEM14A (transmembrane protein 14A)
- TMEM97 (transmembrane protein 97)
- TPD52 (tumor protein D52)
- TPX2 (TPX2 microtubule nucleation factor)
- VSNL1 (visinin like 1)
- ZDHHC6 (zDHHC palmitoyltransferase 6)
